Elimusertib hydrochloride_SW48
Homo sapiens, Harmonizome dataset Tahoe Therapeutics Tahoe 100M Perturbation Atlas

Elimusertib hydrochloride perturbation in SW48 cell line (Tahoe Therapeutics)

Set type: drug perturbation
Association: gene-drug perturbation associations by differential expression of gene following drug perturbation
Measurement: gene expression by RNA-seq

Increased expression (100):
RAD51B NAALADL2 ATXN1 EGFR AXIN2 FAT1 HNRNPA1 MAN1A1 AKAP9 SMAD3 SPTAN1 NCEH1 MTUS1 TNS3 SEPTIN9 SYNE2 CD36 MPP2 ZFP36L2 ALCAM RUNX2 VCL CANX ARHGAP42 FLNA
KIAA1217 ZBTB20 RPS4X CREB5 TGFBR2 SAMD4A CDPF1 GPR15 BBS9 LPP HIVEP2 ARID5B HERC4 TNRC6B PPP1R15A MYH14 FNIP1 PDE4D PRELID2 HSPA8 GOLGB1 KIZ UMAD1 SLC2A1 MACC1
KANSL1L PHF3 MYH9 EXT1 EXOC6B EXOC4 DPY19L1 FSTL4 DOCK1 MYOF SEL1L DYNC1H1 MACROD2 PPP3CA AGTPBP1 ARHGAP32 CADPS2 CDK13 ZC3HAV1 ZNRF3 NAB1 CLIP2 FOXN3 ARL15 SAMD12
TOM1L2 AARS1 TMF1 NEBL SLCO1B3-SLCO1B7 MBD5 STAT3 EVA1C AEBP2 TMTC2 UBN2 FAAH2 SP100 PLEKHG1 PLCB1 FLOT1 RNF213 LURAP1L PRKN PARD3B USO1 H1-2 KLF4 WWOX EEF1G

Decreased expression (100):
PTMA CD55 TMSB10 AREG GAPDH GPRC5A IER3 PHLDA1 SERPINB1 HSPA5 ANXA2 HMGA2 ACTG1 FERMT1 TPT1 RPL35A NDRG1 RPS6 MARK3 PPP2R2A MGAT5 HSP90AB1 LAMB3 RPS24 RBM25
EZR TXNRD1 LAMC2 EGR1 ERO1A HMGA1 ITGA2 TOP1 PLAUR ANXA1 TAF1D RCOR1 FRAS1 EREG S100A6 ESYT2 HSPD1 EIF1 HSP90B1 S100A10 ITPRID2 RPL37A MT2A PPFIBP1 SNX9
LMO7 FAM3C RPS8 COG5 RPL5 ITGA6 LDHA RPL34 P4HA1 PKM RPLP1 HSP90AA1 RPS27A UBC FOSL1 RALGPS2 RPS19 ZFP36L1 RPLP2 GOLGA4 SCD PTPN12 RPL26 ITGB1 RPS29
RREB1 ENO1 FMNL2 RPS6KA5 RBM39 KLF5 KLK10 USP3 AHNAK CMSS1 GARS1 MYO5B PDE4B IGFBP3 MT1X DDX56 MAP4K5 RNF145 S100A11 RPL32 LRP8 LRRFIP1 RPL36 NEMF TEAD1
